Organism: Homo sapiens
Source: Harmonizome dataset Tahoe Therapeutics Tahoe 100M Perturbation Atlas
Set type: drug perturbation
Association: gene-drug perturbation associations by differential expression of gene following drug perturbation
Measurement: gene expression by RNA-seq

Increased expression (100):
IL1RAPL1, TIMP3, LMO7, CD55, PDE4D, DPYD, PDLIM5, SULF1, PALLD, ALCAM, MECOM, HERC4, FOXP1, AOPEP, EXT1, DOK5, KLF5, TRIO, RASAL2, DDX60L, TSC22D1, EXOC4, FOXO1, NEK7, MYOF,
EPB41L1, CDH11, CNTNAP3, RAD51B, DST, MBNL1, AHNAK, PTK2, MAML2, PICALM, SMYD3, MKI67, OSMR, RABGAP1L, EFNA5, IMMP2L, ST3GAL6, UTRN, TXNRD1, EIF4G3, CD44, RAI14, MEIS2, MTSS1, MYH9,
EIF2AK2, HIVEP3, NSMCE2, HDAC9, PRELID2, ANO1, PARP14, DGKH, FLNB, DDAH1, BCAR3, DOCK5, GNB1, PSD3, ITGB8, IFI44L, SLCO1B3, KIAA1671, NRG1, FN1, GBE1, PALM2AKAP2, STAT1, TXNIP, RIGI,
CDK17, MBNL2, PRSS23, PLCE1, ACTN4, ITGBL1, HSPG2, ZMYND8, TENM4, TNS3, TTC28, BLCAP, BRIP1, FAF1, EGFR, ZSWIM6, SYNE2, PTPRB, ABI3BP, VCL, INTS6, SOX5, ANKRD12, HMGA2, OXSR1

Decreased expression (100):
- STC1 (stanniocalcin 1)
- NDRG1 (N-myc downstream regulated 1)
- GAPDH (glyceraldehyde-3-phosphate dehydrogenase)
- CLU (clusterin)
- MT2A (metallothionein 2A)
- RICTOR (RPTOR independent companion of MTOR complex 2)
- HSP90B1 (heat shock protein 90 beta family member 1)
- POTEF (POTE ankyrin domain family member F)
- GPRC5A (G protein-coupled receptor class C group 5 member A)
- TPT1 (tumor protein, translationally-controlled 1)
- LAMC2 (laminin subunit gamma 2)
- APLP2 (amyloid beta precursor like protein 2)
- NAMPT (nicotinamide phosphoribosyltransferase)
- KRT17 (keratin 17)
- ITGA6 (integrin subunit alpha 6)
- PTMA (prothymosin alpha)
- PODXL (podocalyxin like)
- S100A10 (S100 calcium binding protein A10)
- RPS13 (ribosomal protein S13)
- S100A2 (S100 calcium binding protein A2)
- TMSB10 (thymosin beta 10)
- DSTN (destrin, actin depolymerizing factor)
- ERO1A (endoplasmic reticulum oxidoreductase 1 alpha)
- GOLGA4 (golgin A4)
- SQLE (squalene epoxidase)
- MAP4K4 (mitogen-activated protein kinase kinase kinase kinase 4)
- ANXA1 (annexin A1)
- CD99 (CD99 molecule (Xg blood group))
- MYO10 (myosin X)
- SPAG9 (sperm associated antigen 9)
- EMP1 (epithelial membrane protein 1)
- S100A6 (S100 calcium binding protein A6)
- KTN1 (kinectin 1)
- RPL11 (ribosomal protein L11)
- OGA (O-GlcNAcase)
- RBPJ (recombination signal binding protein for immunoglobulin kappa J region)
- SERPINE1 (serpin family E member 1)
- BHLHE40 (basic helix-loop-helix family member e40)
- RPLP2 (ribosomal protein lateral stalk subunit P2)
- PDIA3 (protein disulfide isomerase family A member 3)
- CAP1 (cyclase associated actin cytoskeleton regulatory protein 1)
- KDM5B (lysine demethylase 5B)
- TNFRSF10D (TNF receptor superfamily member 10d)
- ARL6IP1 (ARL6 interacting reticulophagy regulator 1)
- ANXA2 (annexin A2)
- HSP90AB1 (heat shock protein 90 alpha family class B member 1)
- RPS6 (ribosomal protein S6)
- FMNL2 (formin like 2)
- SH3BGRL3 (SH3 domain binding glutamate rich protein like 3)
- RIOK3 (RIO kinase 3)
- PSMA7 (proteasome 20S subunit alpha 7)
- MEF2A (myocyte enhancer factor 2A)
- RLF (RLF zinc finger)
- CEMIP (cell migration inducing hyaluronidase 1)
- WSB1 (WD repeat and SOCS box containing 1)
- IRF2BP2 (interferon regulatory factor 2 binding protein 2)
- SUCO (SUN domain containing ossification factor)
- KDM7A (lysine demethylase 7A)
- MORF4L2 (mortality factor 4 like 2)
- RPL12 (ribosomal protein L12)
- PTPN1 (protein tyrosine phosphatase non-receptor type 1)
- MINDY2 (MINDY lysine 48 deubiquitinase 2)
- ALDH3A1 (aldehyde dehydrogenase 3 family member A1)
- HLA-E (major histocompatibility complex, class I, E)
- NUCKS1 (nuclear casein kinase and cyclin dependent kinase substrate 1)
- UBE2D3 (ubiquitin conjugating enzyme E2 D3)
- HERC3 (HECT and RLD domain containing E3 ubiquitin protein ligase 3)
- NUP58 (nucleoporin 58)
- VDAC1 (voltage dependent anion channel 1)
- SEMA4B (semaphorin 4B)
- PDK3 (pyruvate dehydrogenase kinase 3)
- NPEPPS (aminopeptidase puromycin sensitive)
- RPS12 (ribosomal protein S12)
- FSCN1 (fascin actin-bundling protein 1)
- POLR2A (RNA polymerase II subunit A)
- COPB1 (coat protein complex I subunit beta 1)
- RPS25 (ribosomal protein S25)
- RPS23 (ribosomal protein S23)
- ATP2B4 (ATPase plasma membrane Ca2+ transporting 4)
- FOSL1 (FOS like 1, AP-1 transcription factor subunit)
- CSTB (cystatin B)
- KMT2E (lysine methyltransferase 2E (inactive))
- LGR4 (leucine rich repeat containing G protein-coupled receptor 4)
- RPL23 (ribosomal protein L23)
- ADAM17 (ADAM metallopeptidase domain 17)
- TPM4 (tropomyosin 4)
- PNISR (PNN interacting serine and arginine rich protein)
- KDM6A (lysine demethylase 6A)
- RPS21 (ribosomal protein S21)
- ARRDC3 (arrestin domain containing 3)
- SLC25A5 (solute carrier family 25 member 5)
- BZW2 (basic leucine zipper and W2 domains 2)
- CAPZA1 (capping actin protein of muscle Z-line subunit alpha 1)
- EZR (ezrin)
- RPS29 (ribosomal protein S29)
- CSNK1E (casein kinase 1 epsilon)
- SRP54 (signal recognition particle 54)
- MARCHF6 (membrane associated ring-CH-type finger 6)
- NRIP1 (nuclear receptor interacting protein 1)
- RACK1 (receptor for activated C kinase 1)

Gene set: APTO-253_Hs 766T
APTO-253 perturbation in Hs 766T cell line (Tahoe Therapeutics)
